# c-Kit-IN-1_SW480

Organism: Homo sapiens
Source: Harmonizome dataset Tahoe Therapeutics Tahoe 100M Perturbation Atlas
Set type: drug perturbation
Association: gene-drug perturbation associations by differential expression of gene following drug perturbation
Measurement: gene expression by RNA-seq

c-Kit-IN-1 perturbation in SW480 cell line (Tahoe Therapeutics)

Increased expression (100):
- GBE1 (1,4-alpha-glucan branching enzyme 1)
- NAV2 (neuron navigator 2)
- CDH13 (cadherin 13)
- ROBO2 (roundabout guidance receptor 2)
- ASPH (aspartate beta-hydroxylase)
- HSPA8 (heat shock protein family A (Hsp70) member 8)
- TRIO (trio Rho guanine nucleotide exchange factor)
- HSP90AB1 (heat shock protein 90 alpha family class B member 1)
- WWOX (WW domain containing oxidoreductase)
- LDHA (lactate dehydrogenase A)
- OGT (O-linked N-acetylglucosamine (GlcNAc) transferase)
- GMDS (GDP-mannose 4,6-dehydratase)
- HNRNPA1 (heterogeneous nuclear ribonucleoprotein A1)
- DCBLD2 (discoidin, CUB and LCCL domain containing 2)
- HNRNPA2B1 (heterogeneous nuclear ribonucleoprotein A2/B1)
- BACE2 (beta-secretase 2)
- LRPPRC (leucine rich pentatricopeptide repeat containing)
- RBM26 (RNA binding motif protein 26)
- LRBA (LPS responsive beige-like anchor protein)
- CMIP (c-Maf inducing protein)
- SFPQ (splicing factor proline and glutamine rich)
- GRIN2B (glutamate ionotropic receptor NMDA type subunit 2B)
- SYT1 (synaptotagmin 1)
- HSPD1 (heat shock protein family D (Hsp60) member 1)
- MTHFD1L (methylenetetrahydrofolate dehydrogenase (NADP+ dependent) 1 like)
- FRMD5 (FERM domain containing 5)
- PRKDC (protein kinase, DNA-activated, catalytic subunit)
- HSD17B12 (hydroxysteroid 17-beta dehydrogenase 12)
- EEF1A1 (eukaryotic translation elongation factor 1 alpha 1)
- IPO7 (importin 7)
- MYH9 (myosin heavy chain 9)
- HUWE1 (HECT, UBA and WWE domain containing E3 ubiquitin protein ligase 1)
- WDR43 (WD repeat domain 43)
- DNAJC5 (DnaJ heat shock protein family (Hsp40) member C5)
- ZFAND3 (zinc finger AN1-type containing 3)
- ETNK1 (ethanolamine kinase 1)
- POLA1 (DNA polymerase alpha 1, catalytic subunit)
- HNRNPU (heterogeneous nuclear ribonucleoprotein U)
- NPM1 (nucleophosmin 1)
- FMNL2 (formin like 2)
- ANO6 (anoctamin 6)
- AGAP1 (ArfGAP with GTPase domain, ankyrin repeat and PH domain 1)
- GPHN (gephyrin)
- PGK1 (phosphoglycerate kinase 1)
- EIF4G2 (eukaryotic translation initiation factor 4 gamma 2)
- OSBPL3 (oxysterol binding protein like 3)
- IMMP2L (inner mitochondrial membrane peptidase subunit 2)
- NHSL1 (NHS like 1)
- TFRC (transferrin receptor)
- GRB10 (growth factor receptor bound protein 10)
- EIF4B (eukaryotic translation initiation factor 4B)
- CAPRIN1 (cell cycle associated protein 1)
- IPO5 (importin 5)
- FBXW7 (F-box and WD repeat domain containing 7)
- SND1 (staphylococcal nuclease and tudor domain containing 1)
- MSI2 (musashi RNA binding protein 2)
- DST (dystonin)
- PTPRN2 (protein tyrosine phosphatase receptor type N2)
- SLC2A1 (solute carrier family 2 member 1)
- HIVEP2 (HIVEP zinc finger 2)
- NUP58 (nucleoporin 58)
- FAR1 (fatty acyl-CoA reductase 1)
- SLC4A7 (solute carrier family 4 member 7)
- TNS3 (tensin 3)
- PUM3 (pumilio RNA binding family member 3)
- PLEC (plectin)
- OLA1 (Obg like ATPase 1)
- SLC5A3 (solute carrier family 5 member 3)
- PHF14 (PHD finger protein 14)
- HSPA9 (heat shock protein family A (Hsp70) member 9)
- SF3B3 (splicing factor 3b subunit 3)
- UBE2E2 (ubiquitin conjugating enzyme E2 E2)
- MACF1 (microtubule actin crosslinking factor 1)
- RABGGTB (Rab geranylgeranyltransferase subunit beta)
- ANKRD17 (ankyrin repeat domain 17)
- SYNCRIP (synaptotagmin binding cytoplasmic RNA interacting protein)
- DIAPH2 (diaphanous related formin 2)
- BTAF1 (B-TFIID TATA-box binding protein associated factor 1)
- ATP13A3 (ATPase 13A3)
- ANKRD10 (ankyrin repeat domain 10)
- USP34 (ubiquitin specific peptidase 34)
- EEF2 (eukaryotic translation elongation factor 2)
- PRKCA (protein kinase C alpha)
- ZEB1 (zinc finger E-box binding homeobox 1)
- USP9X (ubiquitin specific peptidase 9 X-linked)
- PTK2 (protein tyrosine kinase 2)
- ANLN (anillin, actin binding protein)
- HDAC4 (histone deacetylase 4)
- FNDC3A (fibronectin type III domain containing 3A)
- TARS1 (threonyl-tRNA synthetase 1)
- TAF1D (TATA-box binding protein associated factor, RNA polymerase I subunit D)
- APP (amyloid beta precursor protein)
- EWSR1 (EWS RNA binding protein 1)
- XRCC5 (X-ray repair cross complementing 5)
- EIF4G1 (eukaryotic translation initiation factor 4 gamma 1)
- PPP6R3 (protein phosphatase 6 regulatory subunit 3)
- CHCHD3 (coiled-coil-helix-coiled-coil-helix domain containing 3)
- FLNB (filamin B)
- CNOT1 (CCR4-NOT transcription complex subunit 1)
- TAS2R14 (taste 2 receptor member 14)

Decreased expression (100):
GAPDH RPS6 TPT1 TMSB10 RPL35A PTMA RPS3 RPLP1 RPS19 RPS8 RPLP2 MT2A RPL26 RPL23 RPS13 FTL RPL19 RPL12 RPL31 RPL37A VIM RPS27A RPL11 RPS23 AKAP9
RPS12 KRT18 EGR1 RPL36 ACTG1 RPS29 RPS25 RPL36A RPS14 RPS11 RPL9 RPS24 RPL28 RPS21 RPS17 RPS5 SERPINE1 PERP LOC102724023 EIF1 RPL34 GCC2 RPL8 RPL5 RPLP0
RPL13A RPL32 OXR1 RPS16 RPS15 RACK1 RPL35 SEMA3A NKD1 RPL18 CCND1 TOP2A TPI1 RPL38 DUSP6 RPL27A S100A10 MAML2 H3-3B MYL12B RPS27 RPS10 RPS4X RPL7A TAX1BP1
ZBTB20 S100A6 KRT8 PROX1 RPL7 KIZ TXNIP EZR B2M ZMYND8 CHCHD2 SLC2A3 TNRC6B TPM4 RPS20 UQCRB SOX4 PFN1 YWHAB KRT19 UBB RPL37 ZKSCAN1 RPL27 HSP90B1
